# CRCGN015_MCF10A.TP53.M_24H:B20

Organism: Homo sapiens
Source: Harmonizome dataset Carcinogenome Chemical Perturbation Carcinogenicity Signatures
Set type: small molecule perturbation
Association: gene-small molecule perturbation associations by differential expression of gene following small molecule perturbation
Measurement: gene expression by L1000 assay

dibenz(a,h)anthracene 32.86 um perturbation at 24 h in MCF10A.TP53.M (Carcinogenome)

Increased expression (212):
PPARG DDX42 COL15A1 HSD17B11 TIPARP CTBP2 FCHO1 CAPN1 CILP FABP4 MT-ND5 UBA6 MIS18BP1 QTRT2 BAZ2B OLFML1 PDGFRL NCLN PPP1R15A MED13 RCBTB1 COL5A2 DPT AGPAT2 CLCC1
ACAD8 ALDH1A3 CYBC1 ATG2B SREBF1 AHCYL1 DDB1 SEMA3C TMEM131 NPR1 SIPA1 PGAP4 STXBP3 ETNK1 UPF3B HECTD3 DCUN1D2 LIG4 SLC67A2 NEIL1 NFE2L3 GLT8D2 MGMT SMAD1 RPS6KA1
TBPL1 MIPEP IL10RB TACO1 TSPAN15 NINL JRKL DND1 LYRM1 PPP2R2D MCCC2 CDC73 COL16A1 PSMC5 SUPT6H TECPR2 ST14 TMEM131L ZWINT FBN1 TEX261 MDM4 ATP2A3 MAP3K14 TMEM165
SERPINF1 IRF2 INTS9 STX17 RLN1 MEOX1 KLK8 DCTN1 PANX1 VPS8 CASP7 MYO18A ZNF76 IL1R1 CIAO3 FMNL3 INF2 B4GALT5 CPOX LPCAT3 LGALS9C PMM2 SH3TC1 PANK2 ETS1
PUS1 TMX2 CD200 NCBP3 ABHD3 ROCK2 LNPEP GRB7 C2CD3 EFNA4 MTHFD1 PYGB BMP2K FGF4 MARK3 CDH6 RECQL MED17 RAPGEF2 XIAP GMPR MAP3K3 TMEM39A DOK7 THNSL2
CHST1 ZNF133 CXCR2 YARS2 FOLR3 LAS1L ACADM IL1B ATP8A2 LRRK1 GATB ARL14 SPON2 CCNJL HDAC3 PIGB LRRC40 PIGZ SLC12A2 FZD6 ZNF217 MSLN PLAU ARFGAP2 MPHOSPH8
MBNL2 RBM12B RIPK4 ITGA4 IFNGR2 EXPH5 ALG12 SPRY1 SPOCK1 DDX41 ARHGEF7 ACO2 CELSR2 MICAL3 ACSL5 ZBTB48 ACSM1 ABHD10 RAD51AP1 PLAGL1 TMEM184C ADORA2B DTX2 CTSK ZNF548
BBS1 RLN2 PFAS MMP13 FILIP1L CUX1 MX2 GTF2F2 SART1 MAP3K11 RANBP10 BIK JADE3 ARHGAP12 FOXF2 NGFR CHST15 PCSK7 ZMYM1 DTX4 CRLF2 COQ4 CCN5 TNFSF4 KLHL9
ALOX5 SLC29A3 CHAMP1 TBC1D8 PER3 TAF2 WDR47 CCL17 SP2 PDIA2 CDS2 FAM193B

Decreased expression (252):
PLK1, RBM34, TOMM20, THAP11, KDM3A, TBCE, DNAJC15, CDC42, EIF3H, RPS5, NGRN, ILK, GNPAT, RPF1, PNRC2, PPBP, MRPL37, RPS26, PSMG2, RPL36AL, GGPS1, CBR3, KIFC1, MSN, RIOK2,
CENPT, ANXA6, MRPS18A, CDCA3, CRYAB, SMAP1, KANSL2, NSA2, EFL1, GAP43, LCMT1, IL17B, CD81, MRPS22, CCDC90B, MGP, METTL18, WDR82, NELFE, SEC11A, PSMD6, HBG1, DIRAS3, PMP2, RPLP1,
CCSER2, ZNHIT3, TUBA4A, DBF4, CRBN, CDC42SE1, HAPLN1, GPN1, LRRN3, SERP1, XPOT, FKBP10, ARPC3, SRPRB, TAC4, NPPB, SCRG1, LSM3, LRRC36, GEMIN6, ASDURF, CDV3, FBXO17, SAMSN1, LEFTY2,
LIMD1, MRPL39, DDX50, ATP5F1A, SALL1, RCC1, U2AF2, TENT5C, SUB1, EXOSC9, ARL6IP5, GTF2E2, AKAP7, MAFB, HSBP1, PSMC6, CCT8, KRT10, VSIG4, LOC107986346, TTC1, GPM6A, BTBD1, FRS3, AURKC,
LYRM2, MTR, KLRC1, POU5F1, GBP2, TUBGCP5, IKZF5, GLIPR1, RAB5C, RPS13, CABYR, RPL19, ZNF747, ACTC1, JAM2, ATRAID, PTTG1IP, KCNF1, CNBP, ERP29, RPL29, RSL24D1, KLRC3, ZPR1, TPD52L2,
DYNLRB1, RPL6, NR2E1, ELF5, EIF3E, LALBA, PLXNA2, ARPC5, ARHGEF6, PSMA4, CDC50A, PTPRZ1, NCAN, EN1, ZNF35, ITGB7, TRIM9, NCKAP1, EIF2B3, MFGE8, PALB2, CHRNA2, GLB1, TSNAX, MRPL3,
TRIM39-RPP21, IFNG, KYAT1, RPS15A, GCC1, UBE2E1, GPX3, ATP5IF1, RNF4, PPP1R8, RLIG1, PEX12, TPX2, DCTN5, EIF3M, PODXL, INPP5E, ALDH9A1, METTL9, UTP11, RPL23A, RPL11, AHCTF1, NDUFB5, NPY5R,
GTPBP4, GMPPA, BNIP1, RPL10L, NEK2, RPL26L1, SEMA6D, PF4, GPN3, PNO1, ERBB2, TOMM70, NELL2, CHI3L2, PUS3, COIL, CASP3, TRAF1, CSPG5, THOC7, SPACA9, RPL32, SF3A3, GLDC, ZXDC,
HSPB8, RARS1, ADSS2, ZIC1, POP5, BFAR, FAM216A, CTSZ, IRX5, TFB2M, CCT6B, ACTR6, FGD1, SUSD6, MT1X, MAD2L1BP, RPL30, RPS15, RPS12, MRPS18B, RPL14, RPLP2, RPL36, CAND2, PRELID3A,
PCGF1, SNRPA1, UFC1, NFU1, PCDHB12, PPCS, CACNG1, RAP1GDS1, POTEF, DNAJC7, CDC20, RPL7A, SKA1, RPL3, CCDC70, ZNF446, TAF12, AGMAT, PLCD1, ATP6AP2, GEMIN2, RND3, CRADD, OXSM, SH3YL1,
UBE2V2, XYLT1
